Experiment: STAT1 KD HUMAN GSE44652 CREEDSID GENE 186 UP
Species: Homo sapiens
Database: ChEA3 benchmark signatures
Content: genes that go up after a single transcription factor is knocked out, knocked down or overexpressed (GEO study)

Genes (217):
FTL, SNHG16, MT-ND2, CPSF7, ZFAS1, ARPC1A, POLR2G, UMAD1, SLC7A5, RPLP0P6, ISCU, UBQLN2, RAD51AP1, EIF4A2, NACA4P, ATF4, WASH3P, DEPDC1B, TRMT112, SUMO2, RPL14, BLOC1S6, RBBP7, RUBCNL, ASS1,
DIABLO, HNRNPA3, RPL29, DENND6A, MTHFD2, DERA, TMEM131L, PTTG1, PKD1P1, PDGFC, RAB6A, RPL8, RRM2, KIF20A, KIF4A, RPL7L1, THEMIS, RSL24D1, FAM13B, FTO, RPS20, PTMAP5, RPS3, LAMTOR1, TBC1D14,
MARS1, PSMD10, BANF1, HDGF, KIF11, RPL3, NDN, RPP21, ATP5F1C, GLO1, FBL, HLTF, ARHGAP19, H4C3, ID3, GNG5, KIF18B, DAZAP1, EIF3H, PRDX3, ADD3, SLC25A3, VOPP1, EIF3E, SNHG6,
TENT4A, COXFA4, CENPE, SLC25A6, NBPF15, RPL41, AP2S1, ANP32B, TRIB3, CTCF, PTMA, RPIA, CDKN2C, SLC20A1, RPL22, LRRC47, VPS26A, ARRDC4, CRNDE, ASPM, ASNS, PMEPA1, CDCA7L, IARS1, NDUFA11,
CBX6, RPS29, STARD7, EI24, TSPYL4, XPOT, FAT1, RRAGA, PLP2, TIMCC, HADHB, ZCCHC8, RPS14P3, LAPTM4A, PARK7, NCAPG2, H1-0, PRC1, KLHL15, NPTN, SELENOW, MRFAP1, RPL39, ATXN1L, BRD2,
RPUSD4, TBCB, RPL12, ARL2, PHGDH, EEF1B2, PRPF8, DENND4B, EEF1G, ACTR10, EXTL2, RPL27, RPL32, YARS1, PRELID1, CLTC, ADI1, PARP1, NPIPB5, POLD2, RPL36, FZD6, BLCAP, SRP14, RPL10A,
SLC3A2, FAM111A, MCM6, ZNG1F, TMEM126A, DYNLT1, FLNB, DANCR, RPL6, DCAF6, ODC1, CYFIP2, CCNG1, MTCH1, RPL4, LSM6, NDUFB11, UXT, CCDC6, MIR1244-3, NUSAP1, BLOC1S2, MRPS35, CYC1, RPL26,
OXCT1, IARS2, FTH1P5, HNRNPH3, RPL13A, ANLN, CSDE1, EIF3CL, CREG1, DHX15, CUTA, CHAMP1, GAS5, RPL13AP6, ADAR, ATP6V1G1, UBA2, IMPDH2, PPT1, EIF1, GARS1, RPL31, UBA52, HNRNPA0, TRMT6,
RPS4X, APEX1, RPL36A, ATXN7L3B, RNPS1, RPL9, RPL15, RPL35, FTH1, NUCKS1, DARS1, RPS23, RPL30, SNHG1, DUSP2, TMEM245, NDC80
